SPDEF
Homo sapiens, Harmonizome dataset LINCS L1000 CMAP CRISPR Knockout Consensus Signatures

SAM pointed domain containing ETS transcription factor. The protein encoded by this gene belongs to the ETS family of transcription factors. It is highly expressed in the prostate epithelial cells, and functions as an androgen-independent transactivator of prostate-specific antigen (PSA) promoter. Higher expression of this protein has also been reported in brain, breast, lung and ovarian tumors, compared to the corresponding normal tissues, and it shows better tumor-association than other cancer-associated molecules, making it a more suitable target for developing specific cancer therapies. Alternatively spliced transcript variants encoding different isoforms have been found for this gene. [provided by RefSeq, Nov 2011] (NCBI Entrez Gene Database, 25803)

Link: https://ncbi.nlm.nih.gov/gene/25803
Set type: gene perturbation
Association: gene-gene associations by differential expression of gene A following perturbation of gene B
Measurement: gene expression by L1000 assay

Increased expression (250):
SERPINA1 LTF RPS4Y1 MMP7 PDZK1IP1 GCA AZGP1 ALDH1A1 TCN1 GATM LCN2 SORL1 PAK1 FCER1A DLK1 CLDN10 AGT CXCL8 SFRP1 SORD CDC20 WFDC2 ASRGL1 TFF1 C3
GPR183 PADI2 CXCL1 TACSTD2 SNCA PTK2 PLAUR KRT23 CFB KDM5D GABRP NIBAN1 SLC15A2 CXCL12 TSPYL5 TGM2 RNASE6 MUC5AC RARRES1 NEBL CPVL CLEC7A SELENBP1 STEAP3 EIF1AY
SERPINF1 KRT18 KYNU ZBTB18 TLR1 DEFB1 CLEC4A CETN2 PTDSS1 TMEM158 ALOX5 FMO2 GPX2 ADAM28 RUVBL1 RTN1 KRT19 PLLP LYZ MAL LPAR6 CEP15 SLC44A4 MNDA MUC5B
MYO1F CYP1B1 PCP4 GPR65 CHRDL1 CCL20 TREM1 ANO10 SLC5A6 TADA2A TFF3 SLA CD74 TRIP6 NELL2 DCXR LXN ANPEP KCNJ15 GSTM3 VCAN IDO1 MSMB TSPAN8 CD86
IKBKE FBLN5 MB ARHGAP26 MYBL2 F3 C5AR1 CLU ELF5 ORM1 CES1 EGR2 HP BIRC5 SERPINA3 NKX3-1 NTS SLC47A1 FGL2 TMT1A ALB PSTPIP2 SIRPA IL32 HLA-DQA1
CFI IRAK3 GALNT3 NR2F2 G0S2 IFRD2 POLR2D ACP3 TBL1X VNN2 TLR2 GALNT6 RPIA SMS GYG1 CXCL6 SLC4A1 RARRES2 CST3 C1orf115 DCPS BIN1 CD48 VWA5A PPM1H
FGR ALCAM TUBA1A GPC3 ATP6V0E2 BBOX1 PLEKHB1 SELL BCL2A1 OLFM4 LGALS13 QKI SAMHD1 FZD1 TESC NOD2 DUSP22 CD300A TMEM176A OLFM1 ST14 HBD ATG101 ACSL1 FBL
UBE2S TNFRSF1B CSRP1 TNS1 DHCR7 PSRC1 VNN1 PPBP DDX11 TNFSF13 MCTP1 KRT7 ELF3 IGFBP4 SLC2A4RG NDRG2 AGTPBP1 RGS10 ASNS PDE4A ITGAM PRKCA PBX1 MCUB SERPINB6
THYN1 CYP4F3 BSPRY HOMER2 EFHD2 EPHX1 UGT2B28 TMEM231 IL16 TMEM176B CREB3L1 NANS LMNB2 NFKBIE ANXA1 THNSL2 RNF167 MSRB2 DIXDC1 RCAN1 TEAD4 ARID4A SLC22A4 FCN1 FOXM1
ARMCX2 PTPN22 TLR5 LILRA2 GLB1L2 IGSF6 HBB PLK1 LSP1 DCTD FECH ENTPD3 ATP5F1D MAP2K6 ILK PPP1R1A BTG2 DNAJC10 FAM171A1 ADO FOXJ2 TNNC1 SLC19A2 DACT1 GMDS

Decreased expression (250):
GAPDH, DNAJA3, NEAT1, MAP7, MRPS16, ISG15, CCNG2, WSB1, GJA1, TIMP3, SLC38A1, AMDHD2, EZR, NVL, SLC26A2, MARCKS, IFI6, EMP1, TENT5A, SERINC5, IFIT1, ZNF395, CD9, PMP22, HOXC6,
CTSK, ZNF423, PERP, SPINK2, PANK3, ZBTB35, CBX1, SEMA6A, ATP6V1G1, CCN3, KLK5, IFI27, TPD52, TWIST1, TDP2, CXADR, FNDC3B, MYO6, PKD1P1, RALGDS, ZNF281, XIC, HOPX, CRABP2, MALL,
CAV1, CST6, DDX17, ERG, RAB9A, COX6A1, CRIP1, UGT2B17, TAF9, SNAI2, ADIRF, SRSF10, SPRY1, MNAT1, SCARB2, GLOD4, DNAJA1, S100A10, RHOBTB3, DOCK9, COL6A1, SI, FABP4, DUSP5, ADM,
TYMS, KLHL9, MEP1A, CALD1, FOXD1, CTSA, RBMS1, HK2, FGFR1, VPS28, CAV2, ACOT13, ENPP2, DSP, NPIPA1, NPR3, CNIH4, RAD23B, CHMP5, CA2, SOX4, NECTIN3, CD34, GSN, RAP2A,
SMAD6, PIEZO2, KRT16, CLDND1, SRSF1, MYO1B, NDUFB4, APOD, SERPINB5, GULP1, LYPLA1, SCRG1, MYCBP2, AGAP1, ZG16, SNX7, CLCN3, TSC22D1, PXDN, CTSV, NPC1, FAM13B, LAMTOR3, PAPSS1, INPP4B,
AMIGO2, STK39, CTH, LUM, ENAH, USP7, BRD2, DDX3X, SCN3A, MIR22HG, TNS3, CRCT1, RCHY1, COL6A2, FKBP11, RBX1, CNN3, MRPL18, ARHGAP29, DAPK1, EDRF1, BCAR3, SLC16A6, SERF2, PLPPR4,
NDUFA6, PHACTR2, LYRM2, NCK2, PCK1, IFI44L, POLG2, KRT14, ALDH7A1, KLF5, FABP5, MCM2, RRAGC, IL13RA2, SMPDL3A, SLC38A2, CITED2, SERPINI1, TOX3, KMT5B, MAPK6, LGR4, EFNB2, DDX21, MYLIP,
SEPTIN11, CDH17, GUSBP3, ITGA6, TOX, ATP6V1C1, NOP10, POLR2J2, EIF2S3, SCD, COMP, DCTN6, LOX, ETS2, RBBP4, ADAMDEC1, NAA15, SYT17, LGSN, ARID5B, TM4SF20, LIMCH1, HSPA1A, DPP8, SERINC1,
SH3BGRL, P4HA1, KCNK1, SPARCL1, KIF14, HAPLN1, CHMP2A, MMP11, MSX1, MYC, GPA33, DEPP1, DSG1, SLC20A1, BTG3, WASL, SELENOT, PRSS23, ATP5MG, TSPAN12, ZC3H7A, SLC31A2, YWHAQ, S100A7, ELOB,
BASP1, CXCL14, SLBP, IRF7, CANX, TUBB6, POPDC3, ENOPH1, TMEM230, OXSR1, LRP4, PDCD6, SMAD7, ELANE, PILRB, RSRC2, SLC27A3, RHEBP1, TMEM100, PTCH1, AKR1C3, STC2, PGAM1, CSTB, CSNK1A1
